CPC008 A549 6H-BRD-K48654774-10.0
Homo sapiens, Enrichr library LINCS L1000 Chem Pert

Set type: genes differentially expressed after treatment with a drug or compound
Resource: https://clue.io/

Up-regulated or higher (67):
- ABCC3 (ATP binding cassette subfamily C member 3)
- ADAM17 (ADAM metallopeptidase domain 17)
- ADH5 (alcohol dehydrogenase 5 (class III), chi polypeptide)
- ANKRD26 (ankyrin repeat domain 26)
- AOC3 (amine oxidase copper containing 3)
- ARG2 (arginase 2)
- ART3 (ADP-ribosyltransferase 3 (inactive))
- ASIC2 (acid sensing ion channel subunit 2)
- ATP6V0A1 (ATPase H+ transporting V0 subunit a1)
- ATXN10 (ataxin 10)
- BCL10 (BCL10 immune signaling adaptor)
- BEX4 (brain expressed X-linked 4)
- BMAL1 (basic helix-loop-helix ARNT like 1)
- C11orf71 (chromosome 11 open reading frame 71)
- CALCRL (calcitonin receptor like receptor)
- CCDC59 (coiled-coil domain containing 59)
- CD33 (CD33 molecule)
- CENPS (centromere protein S)
- CGREF1 (cell growth regulator with EF-hand domain 1)
- CPSF7 (cleavage and polyadenylation specific factor 7)
- CXCR5 (C-X-C motif chemokine receptor 5)
- CYP2E1 (cytochrome P450 family 2 subfamily E member 1)
- DENR (density regulated re-initiation and release factor)
- DKFZP434A062 (uncharacterized LOC26102)
- DMAC2 (distal membrane arm assembly component 2)
- DNAH3 (dynein axonemal heavy chain 3)
- EMG1 (EMG1 N1-specific pseudouridine methyltransferase)
- EPOR (erythropoietin receptor)
- ERG (ETS transcription factor ERG)
- FBXL12 (F-box and leucine rich repeat protein 12)
- FERMT2 (FERM domain containing kindlin 2)
- GMFB (glia maturation factor beta)
- GNG5 (G protein subunit gamma 5)
- GP2 (glycoprotein 2)
- GRID2 (glutamate ionotropic receptor delta type subunit 2)
- GULP1 (GULP PTB domain containing engulfment adaptor 1)
- HNRNPH2 (heterogeneous nuclear ribonucleoprotein H2)
- HOXB9 (homeobox B9)
- HS2ST1 (heparan sulfate 2-O-sulfotransferase 1)
- HUS1 (HUS1 checkpoint clamp component)
- ICAM1 (intercellular adhesion molecule 1)
- IFI44L (interferon induced protein 44 like)
- IMPG1 (interphotoreceptor matrix proteoglycan 1)
- LEPR (leptin receptor)
- MAN2B1 (mannosidase alpha class 2B member 1)
- NPHP4 (nephrocystin 4)
- NR3C1 (nuclear receptor subfamily 3 group C member 1)
- NR3C2 (nuclear receptor subfamily 3 group C member 2)
- NTRK2 (neurotrophic receptor tyrosine kinase 2)
- OGFRL1 (opioid growth factor receptor like 1)
- PADI3 (peptidyl arginine deiminase 3)
- PCK2 (phosphoenolpyruvate carboxykinase 2, mitochondrial)
- PGM5 (phosphoglucomutase 5)
- PHC1 (polyhomeotic homolog 1)
- PRCP (prolylcarboxypeptidase)
- RENBP (renin binding protein)
- RETREG2 (reticulophagy regulator family member 2)
- RNH1 (ribonuclease/angiogenin inhibitor 1)
- RRP1B (ribosomal RNA processing 1B)
- SLC5A6 (solute carrier family 5 member 6)
- SYNRG (synergin gamma)
- TARBP1 (tRNA guanosine 2 -O-methyltransferase TARBP1)
- TBC1D1 (TBC1 domain family member 1)
- TES (testin LIM domain protein)
- TRIM13 (tripartite motif containing 13)
- UBQLN2 (ubiquilin 2)
- VAPB (VAMP associated protein B and C)

Down-regulated or lower (57):
- PRDX6 (peroxiredoxin 6)
- GOLGA2 (golgin A2)
- PCM1 (pericentriolar material 1)
- CAMK2B (calcium/calmodulin dependent protein kinase II beta)
- COX11 (cytochrome c oxidase copper chaperone COX11)
- EML3 (EMAP like 3)
- CCNL2 (cyclin L2)
- EIF5A (eukaryotic translation initiation factor 5A)
- CAPZA2 (capping actin protein of muscle Z-line subunit alpha 2)
- GNPDA1 (glucosamine-6-phosphate deaminase 1)
- ACKR2 (atypical chemokine receptor 2)
- MELK (maternal embryonic leucine zipper kinase)
- ITGB5 (integrin subunit beta 5)
- ARFRP1 (ARF related protein 1)
- PPP1R17 (protein phosphatase 1 regulatory subunit 17)
- CACNA1G (calcium voltage-gated channel subunit alpha1 G)
- CEP164 (centrosomal protein 164)
- DNASE1L1 (deoxyribonuclease 1 like 1)
- GAS2 (growth arrest specific 2)
- CCHCR1 (coiled-coil alpha-helical rod protein 1)
- ARHGAP25 (Rho GTPase activating protein 25)
- FKBP4 (FKBP prolyl isomerase 4)
- PNMA2 (PNMA family member 2)
- CUL9 (cullin 9)
- HFE (homeostatic iron regulator)
- JMJD6 (jumonji domain containing 6, arginine demethylase and lysine hydroxylase)
- ZNRF4 (zinc and ring finger 4)
- INPP1 (inositol polyphosphate-1-phosphatase)
- NR2E1 (nuclear receptor subfamily 2 group E member 1)
- RNPS1 (RNA binding protein with serine rich domain 1)
- OLFML2B (olfactomedin like 2B)
- DMAC2L (distal membrane arm assembly component 2 like)
- RFX5 (regulatory factor X5)
- NRAS (NRAS proto-oncogene, GTPase)
- FXYD7 (FXYD domain containing ion transport regulator 7)
- BLTP1 (bridge-like lipid transfer protein family member 1)
- HCK (HCK proto-oncogene, Src family tyrosine kinase)
- TIMM10B (translocase of inner mitochondrial membrane 10B)
- ADAM22 (ADAM metallopeptidase domain 22)
- DPP6 (dipeptidyl peptidase like 6)
- CCND3 (cyclin D3)
- CLEC7A (C-type lectin domain containing 7A)
- IFNA2 (interferon alpha 2)
- LPGAT1 (lysophosphatidylglycerol acyltransferase 1)
- PTK2B (protein tyrosine kinase 2 beta)
- ZZEF1 (zinc finger ZZ-type and EF-hand domain containing 1)
- EED (embryonic ectoderm development)
- USP14 (ubiquitin specific peptidase 14)
- HLA-DRA (major histocompatibility complex, class II, DR alpha)
- CYFIP1 (cytoplasmic FMR1 interacting protein 1)
- SESN1 (sestrin 1)
- TUBB6 (tubulin beta 6 class V)
- HS6ST1 (heparan sulfate 6-O-sulfotransferase 1)
- ASGR1 (asialoglycoprotein receptor 1)
- NRG1 (neuregulin 1)
- ASB4 (ankyrin repeat and SOCS box containing 4)
- AIMP2 (aminoacyl tRNA synthetase complex interacting multifunctional protein 2)
